# CPC014 MCF7 6H-ei-215-10.0

Organism: Homo sapiens
Source: Enrichr library LINCS L1000 Chem Pert
Set type: genes differentially expressed after treatment with a drug or compound
Resource: https://clue.io/

Up-regulated or higher (53):
- ADAM11 (ADAM metallopeptidase domain 11)
- ADH5 (alcohol dehydrogenase 5 (class III), chi polypeptide)
- ADRA2A (adrenoceptor alpha 2A)
- ADRA2B (adrenoceptor alpha 2B)
- ALMS1 (ALMS1 centrosome and basal body associated protein)
- APEH (acylaminoacyl-peptide hydrolase)
- ARHGAP33 (Rho GTPase activating protein 33)
- ATP2B1 (ATPase plasma membrane Ca2+ transporting 1)
- BATF (basic leucine zipper ATF-like transcription factor)
- BTBD2 (BTB domain containing 2)
- C11orf71 (chromosome 11 open reading frame 71)
- CA4 (carbonic anhydrase 4)
- CACNG4 (calcium voltage-gated channel auxiliary subunit gamma 4)
- CACNG5 (calcium voltage-gated channel auxiliary subunit gamma 5)
- CARMIL1 (capping protein regulator and myosin 1 linker 1)
- CCL25 (C-C motif chemokine ligand 25)
- CCR9 (C-C motif chemokine receptor 9)
- CD40 (CD40 molecule)
- CFH (complement factor H)
- CLTA (clathrin light chain A)
- CNMD (chondromodulin)
- COL1A1 (collagen type I alpha 1 chain)
- CRIM1 (cysteine rich transmembrane BMP regulator 1)
- CRISP1 (cysteine rich secretory protein 1)
- DHRS12 (dehydrogenase/reductase 12)
- ECD (ecdysoneless cell cycle regulator)
- EDEM2 (ER degradation enhancing alpha-mannosidase like protein 2)
- EIF1AX (eukaryotic translation initiation factor 1A X-linked)
- EP400 (E1A binding protein p400)
- FAIM (Fas apoptotic inhibitory molecule)
- FERRY3 (FERRY endosomal RAB5 effector complex subunit 3)
- GPX1 (glutathione peroxidase 1)
- GRID2 (glutamate ionotropic receptor delta type subunit 2)
- HBB (hemoglobin subunit beta)
- HCRT (hypocretin neuropeptide precursor)
- HDAC6 (histone deacetylase 6)
- ITGA8 (integrin subunit alpha 8)
- ITPR1 (inositol 1,4,5-trisphosphate receptor type 1)
- JUN (Jun proto-oncogene, AP-1 transcription factor subunit)
- NOTCH1 (notch receptor 1)
- PCGF2 (polycomb group ring finger 2)
- PRCP (prolylcarboxypeptidase)
- PTK2B (protein tyrosine kinase 2 beta)
- SGF29 (SAGA complex associated factor 29)
- SH3BP5 (SH3 domain binding protein 5)
- SMNDC1 (survival motor neuron domain containing 1)
- SORBS3 (sorbin and SH3 domain containing 3)
- SPAG7 (sperm associated antigen 7)
- SYK (spleen associated tyrosine kinase)
- TRIM13 (tripartite motif containing 13)
- UBE2C (ubiquitin conjugating enzyme E2 C)
- UNC93B1 (unc-93B1 regulator of TLR signaling)
- WSB1 (WD repeat and SOCS box containing 1)

Down-regulated or lower (15):
CTSE, CBX8, EID1, MOG, ATP2B2, COPB2, SYNRG, FLAD1, ATP6V1D, MCOLN1, ARMH3, APLNR, EED, CD164, CNOT4
